CRCGN009_HEPG2_24H:O16
Homo sapiens, Harmonizome dataset Carcinogenome Chemical Perturbation Carcinogenicity Signatures

(1e)-2-methyl-1-({[(methylamino)carbonyl]oxy}imino)-2-(methylsulfanyl)propane 2.63 um perturbation at 24 h in HEPG2 (Carcinogenome)

Set type: small molecule perturbation
Association: gene-small molecule perturbation associations by differential expression of gene following small molecule perturbation
Measurement: gene expression by L1000 assay

Increased expression (21):
STAP2, MLLT11, CHMP6, HEBP1, CBR3, LCN2, HERC6, STIMATE, ABHD6, TGFBR2, DYNLT3, CCNF, SLC35A3, ABCC5, RALGDS, IKZF1, CEP57, MAP7, ADRB2, SNX7, EVL

Decreased expression (25):
ZMIZ1, CASP7, CCDC86, RPIA, TLR4, DNM1L, ADI1, PRPF4, MAPK13, B4GAT1, DNAJA3, SLC7A5, PSMB10, CCNB1, HERPUD1, CDC25B, FBXO7, PCK2, NRIP1, GOLT1B, PRPF19, CYP19A1, LY6G6F-LY6G6D, IARS2, SESN1
